Set: Men1 Daxx Chronic Pancreatitis GSE145175 2
Species: Mus musculus
Database: Enrichr library RNAseq Automatic GEO Signatures Mouse
Study: GSE145175
Set type: genes differentially expressed between conditions of a GEO RNA-seq study

Up-regulated or higher (250):
A4gnt, Abca8a, Adcy1, Adgrl2, Agt, Ahnak2, Ahsg, Alb, Amot, Amotl2, Angpt4, Apob, Apod, Arl14, Atf3, Atp6v0a4, Atp7b, Atp8a2, Axl, Azgp1, Bglap3, Bmper, Bnipl, C1qtnf1, C1qtnf7,
C4b, Camk2n1, Camta1, Ccdc9b, Ccl12, Cdhr1, Ces2g, Cfh, Cfi, Chd5, Chl1, Chml, Chn2, Cldn2, Cmpk2, Cntnap3, Cobl, Col14a1, Col16a1, Col1a2, Cpt1c, Crip2, Cygb, Cym, D430019H16Rik,
Dab2, Dact1, Dapk1, Dbn1, Ddit4l, Defb1, Dio2, Dio3, Crp, Dnmt3l-ps1, Dpysl3, Lbp, Emilin1, Emp1, Enho, Ephb2, Ephb3, Ern2, F2, F3, Fabp5, Fbln5, Fgf7, Foxq1, Fras1,
Fxyd3, Fzd4, Fzd7, Gabbr2, Gabra3, Gabrp, Galnt4, Gas1, Gas2, Gas6, Gas7, Gdf10, Gfpt2, Gkn3, Gli1, Gm20541, Gm3373, Gm42791, Gm43720, Gm5859, Gm9797, Gpr39, Grik3, H2bc11, Habp2,
Hbegf, Hes1, Hic1, Hkdc1, Hr, Hspb3, Ifit3, Ifit3b, Igfbp5, Igsf1, Il1b, Inha, Itgbl1, Iyd, Junb, Kcnk3, Kcnma1, Kctd15, Kif12, Kif1a, Klf10, Klk1b11, Krt20, Lamb2, Tbx1,
Lmtk3, Lonrf2, Lrrn2, Ltbp4, Ly6c1, Lypd8l, Mest, Hgf, Cblif, Mlxipl, Mmp2, Mmp24, Mmp7, Mmrn1, Ms4a4d, Msln, Mtcl1, Mtmr11, Muc6, Myt1l, Nags, Ncoa4-ps, Nectin3, Nhsl2, Nr2f2,
Nrbp2, Oasl2, Olfm4, Olfml3, Pappa, Pate14, Pcdhga7, Pcsk1, Pdgfa, Pdzd7, Peg3, Pepf, Pgc, Pid1, Pkdcc, Pklr, Pla2g4a, Plch2, Plekha6, Plet1, Pltp, Pmepa1, Podxl, Prlr, Prrx1,
Prune2, Psd, Ptch2, Ptgs2, Ptpn13, Ptprs, Pzp2, Rarg, Rarres2, Rasgrf1, Rbbp8nl, Reln, Ren1, Rgmb, Rpl15-ps2, Rpl15-ps6, Rtraf-ps, S100a9, Scara3, Sec16b, Sema3f, Sema4c, Serpina10, Serpina3n, Serpina5,
Serpina7, Serping1, Sertad4, Sfrp1, Sftpd, Sgsm1, Sh2d7, Slc26a9, Slc4a3, Slc6a2, Slc9a4, Sod3, Sorcs2, Sox9, Spaca6, Spred1, Spry2, Steap3, Stk32a, Stxbp5l, Sult1c2, Tgfb3, Thbs1, Thbs3, Timp1,
Tmc5, Tmem54, Tmprss13, Tmprss6, Tnfsf15, Tppp3, Trmt9b, Tro, Tshz2, Tshz3, Tspan11, Ugt1a1, Ugt2a3, Vgll3, Vsig1, Vtn, Wfdc15b, Wnt5a, Xkr4, Zbtb7c, Zcchc24, Zfhx4, Zfp467, Zfp750, Zyx

Down-regulated or lower (250):
Lins1, 1700028J19Rik, Mxd1, Ap4m1, Bdh1, Fmo5, Slc7a3, E130308A19Rik, Tstd3, Slc38a1, Simc1, Eci3, Ebag9, Arap2, Rpgrip1, Mgll, Gpsm1, Thrap3, Arsg, Ehhadh, Galm, Fgd6, Acp5, Stambpl1, Asah2,
Nat8f3, Klf9, Wdfy1, Efcab12, Pbx3, Smarca1, Slc28a3, Vcpkmt, Chd9, Vmn2r11, Casd1, Vmn2r10, Magohb, Gm18594, Retreg1, Ern1, Nr1d2, Cep85, Rnf212, Galnt11, Ighv6-3, Kctd13, Tdh, Abca5, Syt15,
Jmy, Rpl15-ps3, Zbtb2, Klhdc1, Pex11a, Tcea3, Rsph3b, Aldh1a1, Doc2b, Herpud1, Sybu, Tspyl2, Gadd45b, Ric1, Bcl6, Fam167a, A930017M01Rik, Rtraf, Asf1a, Adamts9, Dip2b, Hif3a, Rftn2, Plpp3, Trappc10,
Htra1, Cd209c, Vmn2r8, Chd7, Fkbp5, Dars2, Lrrc7, B4galnt1, Amd2, Tex30, Ttyh1, Nat8f2, Mga, Taf1a, Errfi1, Zbtb16, Foxo3, Hdgfl2, Taf9b, Pgk1, Vmn2r12, Vmn2r9, Amd1, Plcl1, Mthfd2,
Arhgef37, Ptger4, Wdr76, Cplane2, Fam107b, Ighv6-6, Etfa, Ccbe1, Frmd6, GM21750, Tpp2, Snx10, Dhx15, Slc16a1, Zbtb11, Mif4gd, Tmem131, Pptc7, Snx25, Npw, Mrpl19, Dennd3, Slc7a6, Cela1, Serpini1,
Arl5b, Pparg, Slc38a2, Pdhb, Kremen2, Klhl11, Zcwpw1, Baiap2, Gm7334, Osbpl9, Cdca7l, Rnaseh1, Ttc39b, Gfra1, Mbnl3, C77370, Slc26a10, Klf15, Ccdc162, Acsf2, Ocrl, Pde8b, Nmral1, Zbtb46, Lpin1,
Tfam, Usp33, Usp2, Mpzl2, Eif2ak1, Cadps2, Map2k6, Ercc8, Ntn1, Tmem35a, Lrrc8b, Ippk, Brca1, Chchd4, Gle1, Rgcc, Arhgef26, Gm13988, Gm10250, Gorasp2, Ca5b, Kitl, Rxfp1, Notch1, Cldn6,
Pde3b, Cyria, Dennd2d, Ncoa4, Nol11, Kdm3a, Piga, Ctrl, Ddit4, Mrps6, Glul, Vmn2r-ps21, Gucd1, Abracl, Gpc1, Usp54, Rpl15, Tbc1d24, Dhrs11, Plin4, Tnfrsf21, Akr1b1, Rapgef5, Cyth3, Igkv1-117,
Gm6644, Dclre1b, Sesn1, Zc3h12b, Cpeb2, Bsdc1, Zbtb20, Cxcr2, Tgfa, Mfge8, Susd3, Ppp3cc, Slc35d1, RP23-179K7.3, Bclaf1, Cd164l2, Tsc22d3, Galnt6, Paxip1, Abhd17b, Pnpla2, BC106179, Men1, Gmnn, Zfp592,
Haus3, N4bp2l1, Hycc1, Serpini2, Per1, Chd2, Mbd1, Mfap1a, Tmeff1, Plcl2, Nt5c3b, Cpm, Lifr, Fam161a, Usp32, Hp1bp3, Igkv4-59, Lsm6, Vmn2r129, Gnai1, Gm18971, Nat8f7, Orc2, BC026585, Nat8
